# Lumateperone (tosylate)_PANC-1

Organism: Homo sapiens
Source: Harmonizome dataset Tahoe Therapeutics Tahoe 100M Perturbation Atlas
Set type: drug perturbation
Association: gene-drug perturbation associations by differential expression of gene following drug perturbation
Measurement: gene expression by RNA-seq

Lumateperone (tosylate) perturbation in PANC-1 cell line (Tahoe Therapeutics)

Increased expression (100):
ERRFI1, SMAD3, RPS16, MYH9, FNDC3B, GPRC5A, TBC1D8, ACTN4, WWTR1, SFTPA2, CRIM1, DST, MYOF, PITPNC1, ASPH, EEF1A1, NPM1, ANO6, PLOD2, ENO1, ELL2, YWHAZ, HSP90AB1, TXNRD1, SUPT5H,
ARRDC3, ANXA2, SEPTIN9, AFAP1, UACA, TRIO, RPLP0, SAMD4B, RERE, KCNMA1, LOC112694756, MED13L, IPO7, FTH1, SEMA4B, PTK2, HERC4, RPS12, HNRNPA2B1, CD55, SPTBN1, ASAP1, ATXN1, PRKDC, PCBP2,
EIF4G2, HUWE1, ZNF780B, PRELID2, STAT3, SDK1, EIF4G3, APLP2, CTBP2, JMJD1C, NAP1L1, EFNA5, OGA, ANKRD11, AHNAK, NFE2L1, MACF1, PDE10A, ICAM1, SMYD3, NT5E, SEMA3C, MBNL2, YWHAQ, APP,
CD59, ASAP2, IGF2BP3, YAP1, CD44, UBASH3B, ARHGEF12, ZFAND3, FAT1, IRAK2, ZSWIM6, USP12, HSPA8, DYNC1H1, EPB41L2, CTNNA1, ATP13A3, YWHAG, BIRC2, IMMP2L, PABPC1, VMP1, AKAP12, ARID1B, XPO1

Decreased expression (100):
SERPINE1 VCL EGR1 HSP90B1 PTMA VIM HSPA5 MCL1 RTN4 FOSL1 HMGA1 MAP1B HSPG2 PHLDA1 RAB7A RPL35A SLC4A7 TM4SF1 KPNB1 MYL12A TPT1 JUN SPRED2 P4HB MYO1E
LOC102724023 LRRFIP1 ZFP36 IER3 ZMYND8 BLZF1 CTSD HDAC9 NFKBIZ ACTG1 HMGB1 RBM3 TPM1 PDIA3 KHDRBS1 ARPC2 GOSR1 FTL WASF2 GOLT1A EIF2S2 BMAL2 TAX1BP1 HLA-B MYL12B
MYSM1 MYADM DSTN RNF220 TMEM165 MAP1LC3B ARF4 CSTB DDIT3 DDX50 SMURF2 ARL4C SESN2 PDLIM5 PLAU PHLDA2 EIF3K PFN1 DDX56 VDAC1 BCL10 RPS13 TUBA1C TP53 ACBD3
ATG7 IARS1 POMP CHCHD2 IGF2 MCTP1 MON2 NABP1 ZNF546 ACTR2 NFKBIB MARCKS DEK RPS10 MDM4 ADM BTG1 SEC24A MSANTD3 WDR1 IRAK1 RPF2 TMSB10 FAF2 YWHAB
